Perturbed factor: Mef2b (DataSet_11_078)
Species: Mus musculus
Database: KnockTF
Method: differential expression after knockdown or knockout of a transcription factor or cofactor; direction is not given

Most changed genes, in the source's order (500):
Sfrp2, Inmt, Akr1c14, Pi15, Hgf, Chrdl1, Ptgfr, Fbln7, Slc1a3, Ranbp3l, Omd, Clca2, Lbp, Aoc3, Dpt, Tspan32, Gpx3, Sfrp4, Efhd1, Ces2c, Cmah, Emb, Apoe, Fgf7, Igfbp2,
Isx, Fgfbp1, Lpl, Sack1b, Phex, Myl2, Upk1b, Adh1, Slc6a2, F3, Unc5c, Egr2, Kng2, Pde7b, Gas6, Dsg3, Ptn, Bmp6, Lgr5, Wnt10a, Plcg2, Dnm3, Il2rg, Ca3, Nrn1,
Fat4, Ccl11, Igsf10, Cyp1b1, C1ra, Efnb2, Clcnka, Pdgfra, Wfdc1, P4ha3, Dnase1l3, Id3, Fzd4, Greb1, Gprin3, Ces2g, Pla1a, Spire2, Slc16a2, Fmo2, Atp9a, Gja5, Hs3st1, Krt19, Spon2,
Tppp3, Mcpt8, Tspan7, Hdac9, Ccl7, Stra6, Cnn1, B3galt5, Mmp16, Cpm, Elmo1, Vgll2, Stc2, Dhrs7c, Catsperg1, Tmem184a, Vcam1, Cfh, Plxdc2, Rassf3, Serpinb9b, Fst, Abra, Apol9b, Phyhd1,
Dync1i1, Cxcl12, Pdlim1, Neu2, Tnfsf15, Hbegf, Grhl3, Lix1, Tecrl, Myh8, Gjd4, Duoxa1, Mgll, Gbp8, Slc5a7, Adamts4, Npr3, Rgs2, Nkd2, Tead2, Prkg1, Or4a66, Ccl8, Svep1, Serpine2,
Rgs4, Edn1, Clic5, Cd34, Pcbd1, Adamtsl2, Fgf10, Mstn, Itga6, Fgd4, Masp1, Scn7a, Cd55, Ms4a8a, AU021092, St6gal1, Tnfsf18, Ca9, Aff3, Cd24a, Thsd7a, Ddc, Cxcl14, Srgap1, Tmem200a,
Cilp, Aqp1, Fam81a, Tm6sf1, Slc40a1, Cyfip2, Or4a78, Tubb3, Lgals3bp, Pappa, Map2, Ins2, Cebpa, Cda, Rnf150, Col18a1, Ccr9, Syn1, Tnfsf9, Prrg4, Gxylt2, Tex16, Lrrn1, Add3, Sfn,
Xdh, Mamdc2, Pbx3, Slc7a2, Txnip, B4galt4, Cmbl, Igf1, Pi16, Tnc, Klf4, Fbln1, Mylk2, Sod3, Foxred2, N4bp3, Mef2c, Art1, Itga10, Krt80, Tnfrsf19, Gas7, Aspn, Inhba, Col12a1,
Ugt2a2, S1pr3, Dhrs3, Trabd2b, Tlr2, Podnl1, Krt14, Csf2rb, Efna1, Adamtsl3, Heg1, Dcx, 4930523C07Rik, Ugt1a5, Ablim3, Npy1r, Kcnn3, Gas1, Tuft1, Rrad, Tmem86a, Sfrp1, Serpinb9d, Mospd1, Matn2,
Myl6b, Ablim2, Aebp1, Xaf1, Rasl11b, Anpep, Tril, Sema3c, Actn2, Angpt4, Lbh, Cimip6, Chst13, Lrtm1, L1cam, Igfn1, Serpine1, Pdgfb, Nptx1, St8sia2, Idi2, Lamb3, Dusp22, Arsj, Adamts14,
Atp6v1c2, Etv4, Zfp521, Zdhhc14, Enpp3, Urm1, Palmd, Naaa, Plag1, Fas, Rassf2, Gulp1, Mfap2, Mfsd6, Htra1, Pcdha9, Sv2b, Htr2a, Sirpa, Ano1, Tnfrsf1b, Loxl3, Fxyd1, Ly6c1, Cdkl5,
Clec2d, Fam180a, Atoh8, Klk1b26, Casq2, Asb14, Cxcl16, Tmem176b, Mybpc2, Cyp2j6, Ppfibp2, Pde3a, Pgf, Fdxr, Dgkg, Klhl33, Lpcat2, Il12a, Tigit, Arhgap29, Thbs2, Ndrg2, Sparcl1, Aplp1, Pdgfd,
Ca6, Efemp1, Cxcr4, AU018091, Ppil6, Slc26a7, Tgfbr3, Smarca2, Best3, Sult2b1, Plxnd1, Erbb3, Etl4, Zc2hc1c, Csrp3, Pacsin1, Tagln, Gjb3, Camk1g, Fbxl22, Myo1d, Or10p21, Rorb, C1ql1, Pmaip1,
Fgfr2, Calml4, C1rl, Sort1, Plau, Il4ra, Efcab3, Rnf149, Actg2, Tmc3, Nos1, Myoz2, Wfs1, Il33, Fxyd6, Plcd3, Vmn2r54, Pcdha8, Armcx4, Gstm1, Mmp2, Cpt1a, Dbndd1, Sh3rf2, Alox5,
Abca8a, Ush1g, Bpifb9a, Fgfr4, Bend6, Stambpl1, Pramel52-ps, Fmo1, Vmn2r51, Slc44a4, Pcdh1, Cdca7, Dok5, Sorcs2, Nxf3, Scara3, Loxl4, Colec10, Otud7a, Emilin2, Map3k7cl, Apbb1ip, Gstm2, Gbp4, Lrrc1,
Chn2, Gm10439, Ctxn1, Colec12, Prrx1, Sh3gl3, Lgals12, Klf2, Klhl30, Dmd, Axin2, Smim5, Cxcl5, Hephl1, Alpk3, F11r, Pik3ip1, Cpt1b, Cripto, Pkp4, Cbln1, Or8u10, Ifi202b, Rab3il1, Col3a1,
Inpp5a, Pcdha1, Col6a1, Taf9b, Gpr176, Pax7, Pcdh18, Fbxw7, Htr1b, Fam167a, Srgn, Esr1, Nxf7, Pde4d, Smad6, Cx3cl1, Adarb1, Atp1a2, Gpha2, Thop1, Ptgs2, Adam8, Papss2, Tpm3, Sema3f,
Tekt5, Or4a67, Hpgd, Tbc1d2b, Lynx1, Rftn2, Pfkp, Slc5a3, Ebp, Bace2, Ramacl, Osmr, Rundc3a, Rbpms, Sema6d, Myzap, Ca2, Rapgef3, Aldh1a3, Rhou, Ecm2, Nck2, Col6a2, Chn1, Gan,
Aamdc, Ar, Rasl11a, Plscr4, Rasgrp3, Col14a1, Abcd2, Arl4a, Enpp1, Dctd, Abat, Tgm2, Mgst3, Cd109, Tiam2, Egr1, Serpinb9e, Armcx1, Serpina1b, Arhgap18, Necab1, Lsmem1, Dab2, Lrrc39, Capn3,
Gjb4, Slc20a1, Thbd, Cthrc1, Gnai1, Igfbp4, Orm1, Fxyd5, Myoz1, Fn3k, Aldh3a1, Gpr15lg, Ogfod1, Med28, Slc13a1, Man2b1, Unc93b1, Grik2, BC061237, Zap70, Tcf7, Sstr2, Osr1, Apln, Psd3
